# BRD-K35625946

Organism: Homo sapiens
Source: Harmonizome dataset LINCS L1000 CMAP Chemical Perturbation Consensus Signatures
Set type: small molecule perturbation
Association: gene-small molecule associations by differential expression of gene following small molecule perturbation
Measurement: gene expression by L1000 assay

Increased expression (231):
PEPD, PPP4C, TWF2, UEVLD, ZNF768, PDE9A, G0S2, TMEM106B, MTF2, TIPRL, GOLGA7, TIMM17A, RMDN1, CCDC85B, MOSPD3, SREK1IP1, PSMD13, RNF170, METRN, REM1, HNF4A, OPRL1, ZNF12, GNA11, ANKRD2,
DLST, RAB31, PLLP, CCNH, TFAM, SLC6A11, ERH, SNRPD1, RAMP1, KLF5, RFK, APOA4, FKBP14, GMCL1, MPG, CYC1, SLC15A1, KCNF1, POU3F2, ARHGAP4, BTBD1, TRAF4, DMAC2L, KCNIP2, ARL5A,
PKLR, PYCR3, KANK3, PCDHGA10, SLC27A5, GRTP1, PRKAG1, PCDHB12, ELAC1, ASIC4, LSM7, FNTA, OSGEPL1, UBE2N, RASGRP2, MAP1LC3C, DNAH17, CCNC, CYTH3, HIGD1A, SPIDR, PMS2P3, GTPBP8, WASL, CAPZA2,
PDLIM2, PSPN, CIDEC, PPP1CB, C2orf72, PBK, KLHL27, CORT, SPTB, ZNF696, PSMA6, GAS8-AS1, TM2D1, MYBPC3, DGCR6L, EEF1AKMT2, ARF5, ATXN7L1, SPTSSA, RIOX2, ALPI, RBMX2, IGSF9B, GPD1, PHKG1,
CYP3A5, FAM131A, BET1L, PCDH9, SDC2, MDH1, NECAB3, ADAM9, DYRK1B, EIF4A1, CHRNG, ARL2BP, THEM6, ESF1, GPR37L1, ZNF277, RCC1, CIAO2B, POGLUT2, CAMK1, RSRC1, SLC25A11, RWDD1, UBA3, NUBPL,
EPN2, RAB5IF, PLCH2, DEXI, CCZ1B, HYAL2, AP1S1, FBXL8, RCN2, MAGOH, CLUL1, NDUFB8, ZDHHC14, ATP6V0B, CLUHP3, CMC2, IL3RA, WSB1, OVOL1, SLC25A32, HADHA, BFAR, SLC39A1, ATP5MC1, BMERB1,
KIF3A, PTS, AKIRIN1, MYO15A, CORO2A, GINS4, SMAD5, KIFC3, PIGH, GFER, CSNK1G2, LSM5, ING4, PCDHB13, NDUFAB1, CACNA1G, MYCBP, GGCT, CD58, LY6H, DNASE1L2, DDX51, CLDN5, FSCN2, UQCRC2,
KRAS, PUS3, LYRM2, TLX2, TM4SF20, LRRC40, RFC2, IFNGR1, SERPINB13, P2RX3, MRPL20, ZNF3, USP14, CR2, RPS15A, COA1, PAX3, SRI, SKIC8, KRCC1, SLC50A1, NOP14-AS1, RAP2A, DFFA, SUB1,
ZNHIT1, GUK1, NSL1, TIMM8B, TMPRSS5, SASH3, TREX2, TPRKB, ANXA4, NTAQ1, MRPL12, SNN, NDUFB5, LSM6, ISOC2, GPR20, MRPS15, ADK, TULP1, PNPLA3, ZNF205, TFF2, SKI, MXRA7, NOVA2,
POM121, CSNK1G3, HRH2, TSPAN31, PXDC1, NPM3

Decreased expression (265):
ARHGAP1 KLF8 KAT7 HNRNPU TAPBP UBA1 MDC1 TRIP12 IQGAP1 RBM6 TPP1 MAN2B2 ZBTB40 CD74 PRPF8 AARS1 HUWE1 MGAM TSC1 SF3A1 ADAR MED12 MARS1 MED13L QRICH1
HBS1L ZC3HAV1 DDX17 ATF7IP CASC3 UBR4 FOCAD RNF10 HSPA1L MLEC DGKE TADA2A ABCF1 ELMO1 FAF2 EP400 SEC31A SON NOL9 FCHSD2 RREB1 GDI2 SMARCAL1 HNRNPUL1 R3HDM1
STARD5 CRTC3 JCHAIN PABPC1 DROSHA LARP1 FLOT1 DAZL LINC01278 PTGES3 AFF1 SLC16A2 DNAJC13 NONO AQR TYK2 BAG6 WNK1 PHC1 PKD1P1 SBNO1 ZBTB3 C2CD3 EIF4B PARP6
BAZ1B TNS3 SSRP1 GLI3 RNF38 CRKL GCN1 UPF2 IGHMBP2 KCNV1 UBAP2 ZEB2 ALDH3B2 CYP26A1 TPR RAP1GDS1 ATG13 SEC16A ANKRD55 AATF CNOT1 CAMSAP1 PPME1 MAP2K5 WIZ
REPS2 THSD4 VLDLR NSD2 PABPC4 SPTAN1 DNAJA1 TAT MYRIP CCNI ARAF UBE2Q1 PIEZO2 SAE1 ZNF638 NPIPA1 L1TD1 ZFYVE26 SMC1A LAMP1 HECW1 ADD1 SPECC1L ESYT1 KCNJ2
YLPM1 SLC7A1 KDM6A SLC12A6 PRRC2C HIVEP1 KDM3B HECTD3 KLHL3 ARCN1 ANKRD13C-DT CNOT9 ZNF257 EPRS1 ZNF208 MBTPS1 SMARCA2 USP9X AHNAK KCNV2 TXLNA NCOR1 ADD2 MS4A2 MPL
WDR6 MYOF PHIP ZFX XBP1 TULP4 ZRSR2 RIPOR2 YARS1 PCBP1 NBR1 ZNF142 GPI GPX5 NR2C2 RSF1 PDGFRB PPP1R11 HSPB1 EHMT2 GNRHR FAM193A TBX2 PDHA1 TMEM184B
SRPRA GPATCH8 EIF3L CREBBP HSD17B4 SYNE3 PSORS1C1 HCFC1 ZC3H11A FYCO1 PLAA ECPAS ARID5B GALNT10 IFITM2 CS APOL6 MORF4L2 GIGYF2 PSG3 ZNF492 SF3B3 TAP1 PIAS4 TMEM109
RBM4B KIF4A NUCLEOLIN RAB6A ARSL MTMR3 C22orf46P YY1AP1 MAGEA4 CPSF7 HLA-F NR3C2 GRB10 ERMAP CIZ1 ZHX2 AEBP1 RANBP2 DENND4B PI4KA PZP SCRN1 IK ZNF574 PATZ1
ZFAND5 LAS1L TBC1D13 SERINC3 CBX5 DYSF PITRM1 GNRH1 GOLGA1 NCOA1 PCSK2 MNT TSBP1 POU2AF1 ZBTB39 COBLL1 UNC119B PLXNA1 LTBP2 HLA-C PLAG1 NXF1 PHF21A PDZRN4 SERPINH1
LCOR SPTA1 TTC3 CLSTN1 PIK3CD PPFIA1 SLC38A10 PPEF2 MCCC2 GAN BTG2-DT HSP90AB1 FHOD3 WFS1 DNMT3B
